Organism: Mus musculus
Source: Enrichr library SysMyo Muscle Gene Sets
Set type: genes differentially expressed in disease samples or models against controls
Resource: http://sys-myo.rhcloud.com/

Down-regulated or lower (300):
Abcd3, Abhd4, Abracl, Adam9, Adh5, AI607873, Aldh2, Alox5ap, Anapc13, Anapc5, Ankrd44, Antxr2, Anxa1, Anxa2, App, Arhgap17, Arpc3, Arsa, Asah1, Atf1, Atf3, Atp1b3, Atp5if1, Atp5me, Atp5mf,
Atp5pf, Atp6ap1, Atp6ap2, Atp6v1d, B2m, Bag3, Bank1, Blnk, Blvra, Brk1, Bscl2, Btaf1, Bud31, Bzw1, Cbfb, Cct3, Cct5, Cd163, Cd164, Cd209f, Cd47, Cd81, Cd83, Cdc42se2, Cebpd,
Cfdp1, Chmp4b, Clic1, Clta, Cltc, Cmtm6, Cnn2, Cog7, Cope, Cox4i1, Cox5a, Cox6c, Cpq, Creld2, Crip1, Crlf2, Csf1r, Cst3, Ctsb, Ctsc, Ctsl, Ctss, Cul1, Cul3, Cyfip1,
Dab2, Dazap2, Dctn6, Dennd5a, Derl1, Dhx15, Dnaja1, Dnajb1, Dnajc15, Dock11, Dpy30, Dpysl2, Dync1h1, Dync1i2, Eci2, Efhd2, Ehd4, Ei24, Eid1, Eif3f, Eif3h, Eif4h, Elovl1, Emc10, Emc2,
Emc3, Enpep, Ephx1, Eps8, Fh1, Fhip2b, Fn1, Gabarap, Gas6, Ggnbp2, Gltp, Glud1, Glul, Gnai2, Gns, Gpr155, Gpx1, Grn, H1f2, H2-Aa, H2-Eb1, H3f3b, Heatr5a, Hexa, Hfe,
Hint1, Hnrnpa2b1, Hsd17b11, Hsp90b1, Hsph1, Htatsf1, Hycc1, Iah1, Idh3b, Ifi203, Ifi27l2a, Ifi30, Ifi47, Ifih1, Ifitm2, Igf1, Ik, Il10rb, Irf1, Itch, Itm2b, Itm2c, Jmjd1c, Jtb, Jun,
Krtcap2, Lamp1, Lamp2, Lamtor5, Lmo2, Ly6e, Lyz2, Mamdc2, Map1lc3b, Marcks, Mbnl1, Mdfic, Mff, Mgst1, Mmadhc, Mndal, Mrpl13, Mrpl28, Mrpl30, Mtx1, Myl12b, Ndufa1, Ndufa13, Ndufa2, Ndufa8,
Ndufb6, Ndufb8, Ndufs8, Ndufv1, Ndufv2, Ndufv3, Ngdn, Nisch, Nmt1, Npc2, Nptn, Nsmce4a, Nsmf, Nxf1, Osbpl9, P4hb, Paics, Parp14, Pde2a, Pde3b, Pepd, Pf4, Pfdn5, Phf11d, Pigq,
Pink1, Pisd-ps1, Plcg2, Pltp, Poldip3, Polr2i, Prdx1, Prdx2, Pros1, Prpf6, Prr13, Psma2, Psmb4, Psmb6, Psmc2, Ptprc, Qars1, RAB1, Rab11a, Rab5if, Rab8b, Ralgapb, Raph1, Rb1, Retnla,
Rgs2, Rhob, Rn18s, Rnase4, Zfp36, Rpa1, Rpl13a, Rpl14, Rpl4, Rpl8, Rps5, Rragc, Rrbp1, Rsu1, S100a6, Samd9l, Saraf, Cd36, Sdha, Sec11c, Selenof, Selenow, Serp1, Serpinb6a, Sh3bgrl,
Sh3bgrl3, Gda, Slc25a39, Slc25a40, Slc39a10, Slirp, Smdt1, Smim15, Smpdl3a, Snx17, Snx3, Snx5, Spcs2, Sptssa, Srp19, Ssh2, Stard8, Stt3a, Stx7, Tbca, Tcn2, Tgfbi, Tmed10, Tmem14c, Tmem176b,
Tmem230, Tmem256, Tmsb4x, Tmx1, Tox4, Tram1, Tut7, Txndc17, Uba2, Ube2b, Ube2d2a, Ube2f, Uimc1, Uqcc2, Vamp3, Vps26a, Vps29, Vps35, Vps36, Vti1b, Washc2, Washc5, Wdr3, Zcchc7, Zdhhc14

Gene set: MGS188 Murine prim myoblast muscle injury 12h v uninjured GSE38870
Study: GSE38870
